Organism: Homo sapiens
Source: Harmonizome dataset Tahoe Therapeutics Tahoe 100M Perturbation Atlas
Set type: drug perturbation
Association: gene-drug perturbation associations by differential expression of gene following drug perturbation
Measurement: gene expression by RNA-seq

Increased expression (100):
- NR3C1 (nuclear receptor subfamily 3 group C member 1)
- SNAP25 (synaptosome associated protein 25)
- VGF (VGF nerve growth factor inducible)
- INHBA (inhibin subunit beta A)
- SMOC1 (SPARC related modular calcium binding 1)
- PDE10A (phosphodiesterase 10A)
- ADARB2 (adenosine deaminase RNA specific B2 (inactive))
- SLC38A2 (solute carrier family 38 member 2)
- FNDC3A (fibronectin type III domain containing 3A)
- MCL1 (MCL1 apoptosis regulator, BCL2 family member)
- IGFBP2 (insulin like growth factor binding protein 2)
- MYH9 (myosin heavy chain 9)
- DGKD (diacylglycerol kinase delta)
- STXBP5 (syntaxin binding protein 5)
- IRS2 (insulin receptor substrate 2)
- SCG2 (secretogranin II)
- STC1 (stanniocalcin 1)
- SIK2 (salt inducible kinase 2)
- ASCL1 (achaete-scute family bHLH transcription factor 1)
- HIVEP2 (HIVEP zinc finger 2)
- UBE2QL1 (ubiquitin conjugating enzyme E2 QL1)
- HSPH1 (heat shock protein family H (Hsp110) member 1)
- ANKH (ANKH inorganic pyrophosphate transport regulator)
- GNL3L (G protein nucleolar 3 like)
- IGFBP5 (insulin like growth factor binding protein 5)
- PITPNC1 (phosphatidylinositol transfer protein cytoplasmic 1)
- SDK1 (sidekick cell adhesion molecule 1)
- TOX (thymocyte selection associated high mobility group box)
- EGFR (epidermal growth factor receptor)
- GRAMD4 (GRAM domain containing 4)
- TANC2 (tetratricopeptide repeat, ankyrin repeat and coiled-coil containing 2)
- HSPA8 (heat shock protein family A (Hsp70) member 8)
- RNF144A (ring finger protein 144A)
- ZC3H12B (zinc finger CCCH-type containing 12B)
- CD55 (CD55 molecule (Cromer blood group))
- ST18 (ST18 C2H2C-type zinc finger transcription factor)
- NEDD4L (NEDD4 like E3 ubiquitin protein ligase)
- PTPN11 (protein tyrosine phosphatase non-receptor type 11)
- ELL2 (elongation factor for RNA polymerase II 2)
- EIF4G1 (eukaryotic translation initiation factor 4 gamma 1)
- NTS (neurotensin)
- ATM (ATM serine/threonine kinase)
- TFPI (tissue factor pathway inhibitor)
- MGAT5 (alpha-1,6-mannosylglycoprotein 6-beta-N-acetylglucosaminyltransferase)
- PLEKHA1 (pleckstrin homology domain containing A1)
- RPS21 (ribosomal protein S21)
- TTC19 (tetratricopeptide repeat domain 19)
- BRD4 (bromodomain containing 4)
- FHIT (fragile histidine triad diadenosine triphosphatase)
- LARP4B (La ribonucleoprotein 4B)
- PDE4D (phosphodiesterase 4D)
- HNRNPA2B1 (heterogeneous nuclear ribonucleoprotein A2/B1)
- SKI (SKI proto-oncogene)
- SEC61A1 (SEC61 translocon subunit alpha 1)
- SVIL (supervillin)
- SP140L (SP140 like nuclear body protein)
- RPH3AL (rabphilin 3A like (without C2 domains))
- OBSCN (obscurin, cytoskeletal calmodulin and titin-interacting RhoGEF)
- OAS3 (2'-5'-oligoadenylate synthetase 3)
- GOLGA3 (golgin A3)
- WDR26 (WD repeat domain 26)
- PALLD (palladin, cytoskeletal associated protein)
- MSN (moesin)
- TENT5A (terminal nucleotidyltransferase 5A)
- GULP1 (GULP PTB domain containing engulfment adaptor 1)
- TMED9 (transmembrane p24 trafficking protein 9)
- CAB39 (calcium binding protein 39)
- U2SURP (U2 snRNP associated SURP domain containing)
- CEMIP (cell migration inducing hyaluronidase 1)
- PLK2 (polo like kinase 2)
- H1-0 (H1.0 linker histone)
- VEGFA (vascular endothelial growth factor A)
- TNFRSF21 (TNF receptor superfamily member 21)
- GDI2 (GDP dissociation inhibitor 2)
- ERCC5 (ERCC excision repair 5, endonuclease)
- SPG7 (SPG7 matrix AAA peptidase subunit, paraplegin)
- RABEP1 (rabaptin, RAB GTPase binding effector protein 1)
- SERPINH1 (serpin family H member 1)
- SUPT16H (SPT16 homolog, facilitates chromatin remodeling subunit)
- NCKAP5 (NCK associated protein 5)
- ZC3HAV1 (zinc finger CCCH-type containing, antiviral 1)
- RAD18 (RAD18 E3 ubiquitin protein ligase)
- RHOQ (ras homolog family member Q)
- CEP295 (centrosomal protein 295)
- ATP11A (ATPase phospholipid transporting 11A)
- SMARCA5 (SNF2 related chromatin remodeling ATPase 5)
- SRP9 (signal recognition particle 9)
- ELAVL3 (ELAV like RNA binding protein 3)
- OSBPL10 (oxysterol binding protein like 10)
- FNDC3B (fibronectin type III domain containing 3B)
- GPCPD1 (glycerophosphocholine phosphodiesterase 1)
- TRPA1 (transient receptor potential cation channel subfamily A member 1)
- SON (SON DNA and RNA binding protein)
- KANSL1L (KAT8 regulatory NSL complex subunit 1 like)
- F2RL3 (F2R like thrombin or trypsin receptor 3)
- HSPA4 (heat shock protein family A (Hsp70) member 4)
- DUSP10 (dual specificity phosphatase 10)
- ABLIM1 (actin binding LIM protein 1)
- HOMER1 (homer scaffold protein 1)
- SOX4 (SRY-box transcription factor 4)

Decreased expression (100):
- NALF1 (NALCN channel auxiliary factor 1)
- TENM1 (teneurin transmembrane protein 1)
- NRG1 (neuregulin 1)
- PTMA (prothymosin alpha)
- ENO1 (enolase 1)
- ROBO1 (roundabout guidance receptor 1)
- DTNA (dystrobrevin alpha)
- NKAIN2 (sodium/potassium transporting ATPase interacting 2)
- EEF2 (eukaryotic translation elongation factor 2)
- CALCA (calcitonin related polypeptide alpha)
- GAPDH (glyceraldehyde-3-phosphate dehydrogenase)
- TOP2A (DNA topoisomerase II alpha)
- PEG10 (paternally expressed 10)
- PKM (pyruvate kinase M1/2)
- RPS27A (ribosomal protein S27a)
- KCND2 (potassium voltage-gated channel subfamily D member 2)
- RIMS2 (regulating synaptic membrane exocytosis 2)
- PABPC1 (poly(A) binding protein cytoplasmic 1)
- MATR3 (matrin 3)
- SYT1 (synaptotagmin 1)
- EPHA6 (EPH receptor A6)
- LOC112694756 (uncharaterized LOC112694756)
- TSHZ2 (teashirt zinc finger homeobox 2)
- ADGRL2 (adhesion G protein-coupled receptor L2)
- HSP90AB1 (heat shock protein 90 alpha family class B member 1)
- ZBTB20 (zinc finger and BTB domain containing 20)
- KCNB2 (potassium voltage-gated channel subfamily B member 2)
- ESRRG (estrogen related receptor gamma)
- GPC6 (glypican 6)
- RORA (RAR related orphan receptor A)
- SNTG1 (syntrophin gamma 1)
- YWHAE (tyrosine 3-monooxygenase/tryptophan 5-monooxygenase activation protein epsilon)
- MBNL2 (muscleblind like splicing regulator 2)
- PDIA3 (protein disulfide isomerase family A member 3)
- CHD7 (chromodomain helicase DNA binding protein 7)
- GPC5 (glypican 5)
- CACNA1A (calcium voltage-gated channel subunit alpha1 A)
- CNTNAP2 (contactin associated protein 2)
- EIF4A1 (eukaryotic translation initiation factor 4A1)
- UBC (ubiquitin C)
- G2E3 (G2/M-phase specific E3 ubiquitin protein ligase)
- YWHAZ (tyrosine 3-monooxygenase/tryptophan 5-monooxygenase activation protein zeta)
- NCAM1 (neural cell adhesion molecule 1)
- GPHN (gephyrin)
- MAP1B (microtubule associated protein 1B)
- NAP1L1 (nucleosome assembly protein 1 like 1)
- LINGO2 (leucine rich repeat and Ig domain containing 2)
- TNKS (tankyrase)
- MIS18BP1 (MIS18 binding protein 1)
- POLR2A (RNA polymerase II subunit A)
- HSP90B1 (heat shock protein 90 beta family member 1)
- CACNA2D1 (calcium voltage-gated channel auxiliary subunit alpha2delta 1)
- ARB2A (ARB2 cotranscriptional regulator A)
- RAD21 (RAD21 cohesin complex component)
- DGKB (diacylglycerol kinase beta)
- PRKDC (protein kinase, DNA-activated, catalytic subunit)
- AKT3 (AKT serine/threonine kinase 3)
- CTNNA1 (catenin alpha 1)
- KHDRBS1 (KH RNA binding domain containing, signal transduction associated 1)
- CENPF (centromere protein F)
- RERE (arginine-glutamic acid dipeptide repeats)
- STXBP5L (syntaxin binding protein 5L)
- SLC35F4 (solute carrier family 35 member F4)
- KCNH7 (potassium voltage-gated channel subfamily H member 7)
- ZNF292 (zinc finger protein 292)
- UVRAG (UV radiation resistance associated)
- DNAJC1 (DnaJ heat shock protein family (Hsp40) member C1)
- SMYD3 (SET and MYND domain containing 3)
- TUSC3 (tumor suppressor candidate 3)
- ASH1L (ASH1 like histone lysine methyltransferase)
- SINHCAF (SIN3-HDAC complex associated factor)
- FCHSD2 (FCH and double SH3 domains 2)
- TBL1XR1 (TBL1X/Y related 1)
- NPAS3 (neuronal PAS domain protein 3)
- ACTG1 (actin gamma 1)
- RLF (RLF zinc finger)
- CADM1 (cell adhesion molecule 1)
- MED13L (mediator complex subunit 13L)
- PPP2R5E (protein phosphatase 2 regulatory subunit B'epsilon)
- P4HB (prolyl 4-hydroxylase subunit beta)
- PGAP1 (post-GPI attachment to proteins inositol deacylase 1)
- SSBP2 (single stranded DNA binding protein 2)
- MAP2K4 (mitogen-activated protein kinase kinase 4)
- PHIP (PHIP subunit of CUL4-Ring ligase complex)
- MSI2 (musashi RNA binding protein 2)
- EIF3H (eukaryotic translation initiation factor 3 subunit H)
- GMDS (GDP-mannose 4,6-dehydratase)
- BCL2 (BCL2 apoptosis regulator)
- RPS8 (ribosomal protein S8)
- RPL37 (ribosomal protein L37)
- CTDSPL2 (CTD small phosphatase like 2)
- ZEB1 (zinc finger E-box binding homeobox 1)
- PCCA (propionyl-CoA carboxylase subunit alpha)
- SET (SET nuclear proto-oncogene)
- PCBP2 (poly(rC) binding protein 2)
- MYT1L (myelin transcription factor 1 like)
- ZNF609 (zinc finger protein 609)
- WWOX (WW domain containing oxidoreductase)
- RPS25 (ribosomal protein S25)
- RPLP1 (ribosomal protein lateral stalk subunit P1)

Gene list: Goserelin (acetate)_SHP-77
Goserelin (acetate) perturbation in SHP-77 cell line (Tahoe Therapeutics)
